MGS717 Murine age10wk left ventricle female transverse aortic constriction v sham GSE18224
Mus musculus, Enrichr library SysMyo Muscle Gene Sets

Study: GSE18224
Set type: genes differentially expressed in disease samples or models against controls
Resource: http://sys-myo.rhcloud.com/

Up-regulated or higher (183):
Comp, Crlf1, Cpne8, Mllt11, Colec12, Aqp8, Col4a3, Fbn1, Myl12a, Ccnd2, Popdc3, Ccn1, Haus8, Bdh1, Dst, Mybpc2, Iah1, Srpx2, Fam124a, Tgfb2, Pde8a, Hagh, Mfap4, Tsr1, Kif5b,
Gck, Synpo2l, Ttll7, Tspan9, Taok3, Eid1, Lrrcc1, Arpc2, Ccn2, Plet1os, Cdh4, Il18bp, Comt, Adcy7, Nrap, Hspb8, Bambi, Shisa4, Pamr1, P3h2, Cnksr1, Uck2, Ehbp1l1, Nppa, Clic5,
Myot, Thbs4, Nppb, Cilp, Pdlim1, Ckap4, Col8a2, Myo9b, Prelid2, 1500009L16Rik, Egr2, Pmepa1, Bcl2, Nupr1, Thbs3, Comtd1, Plekho1, Rtn4, Mxra7, Ccdc107, Cd302, Arfgap3, Ankrd1, Itgbl1, Col4a4,
Lman1l, Nudt18, Eif3h, Fgf6, Myh7, Fstl1, Sox9, Emp1, Pla2g4a, Postn, Tmem184c, Nuak1, Dync1li1, Fgl2, Gpatch4, E230013L22Rik, Bag2, Pfdn1, Hsp25-ps1, Itih5, Pdlim2, Ttc39a, Aopep, Sfrp2, Abcb4,
Loxl1, Hspb6, Apod, Ccdc68, Uchl1, Col8a1, Prg4, Igfbp7, Ipo4, Tmem62, Itga9, Prune2, Vcan, Samd4, Lrrc2, Ace, Slc22a4, Fstl3, Flnc, Hbegf, Kremen1, Sorl1, Tpm2, Enpp1, Ltbp2,
Nlrc3, Cox19, Myof, Fmod, Mxra8, Ptprn, Rnf115, Fam20a, Vgll3, Rcan1, Tbx15, Nherf4, Enah, Ppm1e, Dpysl3, Gask1b, Tnip1, Svep1, Dexi, Sertad4, Meig1, Tceal7, Pcolce2, Rbp1, Lrp11,
Serpinf1, Slc16a6, Acta1, Twf2, Nox4, Met, Medag, Gas2l3, Spsb4, 1700025G04Rik, Arpc5l, Dio2, Tnfrsf12a, Rrp12, Dct, Prelp, Klhl40, Frzb, Hspa1l, Meox1, Nqo1, Tgfb3, Thbs1, Mmp23, Mgp,
Adamtsl2, Otulin, Bgn, Hectd2os, Gpm6b, Scx, Edn3, Timp1
